# GSE119498_0_v_7_setd5_mouse

Organism: Mus musculus (genes given as human orthologs)
Source: Harmonizome dataset RummaGEO Gene Perturbation Signatures
Set type: gene perturbation
Association: gene-gene perturbation associations by differential expression of genes across RNA-seq samples from NCBI GEO
Measurement: gene expression by RNA-seq

wt e9.5 strain c57bl/6j whole embryo age wild type vs cfc 1h ko strain c57bl/6j left hippocampus ca region age adult (2 3.5 months old) cmv cre setd5 fl/+ (RummaGEO, )

Increased expression (1204):
CRYM, TUB, RYR2, RCAN2, KCNF1, KCTD4, GJC3, LYPD1, EXTL2, UNC5D, ST8SIA3, ITPR1, PRICKLE2, KIF21A, WFS1, KIAA1549L, OXCT1, CHPF2, BEND6, LOC728392, CD47, ATP1B1, CDH9, PURA, ABAT,
CFAP68, MYRIP, TTLL7, SCG2, NFIA, HIPK4, TMEM42, SNCB, SH3RF3, TBC1D30, RIMS1, HNMT, PITPNC1, MTFP1, ZBTB18, RAMP1, ZBBX, RGS17, RAB3A, DNER, ZNF804A, CHST8, SST, PINK1, NSF,
PLP1, GLS, MFSD6, DGKG, PALMD, MAP1B, SOWAHA, KIAA0408, SPATA3, AMZ1, MRTFB, SHANK1, GLRB, EPB41L1, DNAL1, SHISA6, GPR17, DZANK1, CYRIA, MERTK, RAPGEF3, SYT13, EPHX4, STUM, KCNAB1,
DSCAM, PAQR9, SYN2, CACNA1F, ATP2B1, PTPRZ1, RGS7, TANC2, TMEM63C, MAP7D2, HECTD2, SAMD12, ZYG11B, LRRC49, MPP3, CNGA4, CPNE8, HPCAL4, CNTNAP5, VLDLR, MRTFA, SYNRG, SLC32A1, ADAM22, VXN,
RAPGEF5, NELL1, RASGRF2, FXYD3, KHDRBS2, N4BP2L1, RGS7BP, PROX1, NWD2, DSTYK, ST18, KIAA0513, ZMAT4, ADCY5, IQSEC1, CTXND1, NDRG1, SV2A, ENPP5, CACNG3, KCNA2, NPAS2, PCDH10, TRPM2, UBE2QL1,
ME3, MEGF9, SLC13A5, CYB561D1, GABRA2, CEBPA, PPP3CB, GPRASP2, C11orf87, NFIC, NEUROD6, PLAAT1, NECAB1, CDK5R2, PIGZ, CHST9, TMOD2, GFRA1, INA, CEP15, AK1, SYT11, CHN1, NETO1, PRKCG,
CYP19A1, CERS4, SRARP, CHGB, MRO, IL15RA, GASK1A, NTRK2, KSR2, CADPS2, SHISA7, HEPACAM, GRM1, NCAM1, MARCHF2, PTGDS, JPH4, THY1, MRS2, CDADC1, ANO3, KLF13, RNFT2, PGBD5, MYH15,
ALCAM, OPCML, GRIK2, MAP9, DTNA, EML2, VIP, GP1BB, SLC9A4, LARP6, DOC2B, MTSS2, GRB14, FCHO1, AGTPBP1, GRIN3A, NPY1R, ZBTB47, PCSK2, ELK1, HK1, MLC1, CTNNA2, ARHGEF17, FADS6,
NPTX1, PHACTR3, TSPAN5, PCED1B, PDE1A, GARNL3, GNG3, NEGR1, CHRNA4, TMEM215, DOP1B, LGI1, IQCJ, KLHL3, ZHX3, CADPS, RUNX2, CDH7, SPOCK3, R3HDM1, LPL, KIF5A, MMD2, DGKH, KCNC2,
CX3CR1, COX6C, B3GAT1, BAIAP2, VSTM2A, SLC39A12, CDKL5, WDR7, FAM135B, AGT, HTR3A, KIF1B, ME1, WDFY3, SDCCAG8, MEGF11, GPR83, BTBD8, RALYL, FAM131B, SEPTIN3, FAM216A, NR3C1, DAGLA, ROBO3,
SYT1, ABCC8, MAN2A2, DAZL, GRIK4, GRM8, SLC7A4, TMEM151A, TTLL11, SYNPR, ULK2, GPD1L, KCNT2, RABGAP1L, NLGN3, SLC24A3, GPR158, CEP85, CDS1, MPP2, OAZ3, CACNA1I, RASGEF1A, FOLH1, MAPT,
DNAJC6, LYL1, SLC24A4, RYR3, SCN3A, PDE4B, RAB36, GOLGA7B, FAM171B, NRCAM, CNIH3, ZCCHC12, NFIX, AGAP1, KLHL8, EGR4, SYNE1, NSG2, SLC6A11, MMP24, PVALB, AK5, GALNT9, KCTD8, CCSER2,
LRRC4C, ADCY2, DLGAP1, TRPC4, KLF7, KIRREL3, PCMTD1, TMEFF2, KCNT1, HSPA2, CSF1R, GDA, ANKH, DMD, OGFOD1, CREBRF, CRH, TSHZ2, CLEC16A, NWD1, FBLL1, COL19A1, ADARB1, RTN1, TMEM8B,
CACNA1A, KRT73, FUT9, LARGE1, DPP10, MYCBP2, PRKAG2, PPP2R2C, NOL3, ZCCHC18, GABARAPL1, TMX4, REPS2, KCNB1, SYNDIG1, PPFIA4, ZNF365, CDK5, PHF24, ARC, DNAH12, WIPF2, GABRB1, SORCS3, SIRT2,
OCIAD1, BICDL1, TUBA8, CORT, PGAP4, DRP2, KCNJ16, CRHR1, CHRD, ICAM5, LRP1B, ARSG, SNRPN, KCNQ5, SLC9A2, NIPAL2, GDAP1, MYO5A, FBXO34, CNTNAP4, CNP, TBC1D24, OSBPL1A, ATP6V0E2, C2CD4C,
ARHGEF28, SEZ6, GPR37, RIT2, CTXN2, EPAS1, AP2B1, TTC19, H6PD, TREM2, PPP4R4, SLC45A1, VTN, GNB5, NTSR2, USP20, CAMKK2, NPDC1, NSMF, NIM1K, GLRA3, HSPA12A, ZNF112, SRRM3, NEFM,
PHACTR1, GRK4, VSTM2L, HECTD4, PITPNM2, FGD4, EPHA6, NMNAT2, CACNG2, TIMP4, HAPLN4, ADGRB3, SYCP3, CAMK4, SPARCL1, IFI27L2, POU2F2, RHOBTB2, POU3F3, SNPH, DCLK1, NEDD4L, RAPGEF2, IQSEC2, MATK,
ADAM23, KCNAB2, ERBB4, DRD5, STIM2, PPARGC1A, SLITRK3, CSMD3, CRHBP, SPRN, RAPGEFL1, CLU, SPOCK1, KIFBP, SLC1A6, ZC3H12B, RORA, MCHR1, SCRN1, KCNK10, ERMN, MAPK8IP2, GGT7, TMEM106B, CACNA1D,
EPHA4, EEF1A2, GAD1, TRHDE, LINGO2, NEUROD2, HAPLN2, UPP2, GABBR2, FAM107A, TECPR2, SCRT1, GOLGA2, EPS15, ISLR2, KCNQ2, ATCAY, ABHD6, COX7B2, TRIM3, KCND3, CALN1, TRPC1, LYST, BBS4,
VWC2L, KCNMB2, RGS4, PFKP, PAQR7, PAK5, PSD3, GPR22, NRXN2, SHISA9, CASKIN1, KCNJ9, NRBP2, TMEM25, AK7, NEFH, NOVA2, DPP6, APOD, CWH43, TMEM38A, CRTAC1, SYNJ1, SERPINE2, CSRNP3,
ITGA4, ST6GALNAC5, EPN2, RNF182, CNNM2, RNF150, TCF7L2, DNAAF9, DUSP8, TMEM62, LRRC4B, NME9, GNAL, SMIM43, LMO3, DNM3, NRGN, UCP3, SCAPER, ARSJ, NCKIPSD, TECPR1, NTRK3, GABRA1, PTPRT,
NR1D1, CACNB2, RIMS2, RASAL2, TMEM278, UNC79, ATP13A5, SERPINI1, MEF2A, NCALD, SYT3, SRRM4, GRAMD2A, CLMN, KALRN, PACSIN1, KCNK9, EMC7, LCT, DISP3, OPHN1, JUNB, L1CAM, ARPP21, GFOD1,
PYGO1, PMEPA1, ROGDI, PBXIP1, NFKB2, RTP2, DPF1, CAMK2N1, LSAMP, SLC16A7, SIPA1L1, TBR1, PLCL1, PCDHA9, GABRG2, RNF227, DIO2, CLEC5A, HECW1, ATP2B2, CHRM1, RGS8, NSG1, MYO9A, PLEKHB1,
AAMDC, SSTR1, ELAVL4, KCNH7, SCRG1, MEIG1, HIVEP2, NCAN, CREG2, THRB, TNIK, SIRPA, ELFN2, NPY2R, DSCAML1, LMBRD1, NPY5R, LMTK1, NRXN3, INSYN1, SHISAL1, PNMA2, KCNJ3, MAPK10, NUDT13,
PPM1K, ACSL6, OPALIN, LRRK2, TMEM178B, ARHGAP12, PNMA8A, MINDY2, ELAPOR1, BRSK2, SLC8A2, SLC60A1, GRIA2, NDRG4, ZNF804B, CNRIP1, CNTNAP3, NR4A3, CFAP100, CDK5R1, MSRA, ELMOD1, H2AC25, GPR26, CA10,
SEZ6L2, CLCN4, GPR85, CSMD2, ETV1, PGM2L1, MTUS2, BHLHE40, KCNH3, PTPRR, MINAR2, CYFIP2, CDHR3, ENDOD1, PEX5L, SLITRK1, KRT9, TENM2, GPR12, DCAF6, PKIA, PDE4A, PNPLA8, LEMD3, KCNJ6,
RB1CC1, NAPG, SLC6A17, SNAP91, SRPK2, SLC22A17, BCAS1, MYT1L, BICD1, GPRIN3, SLC4A4, CLSTN2, ENO2, TMEM150B, PCDH17, NPTXR, PDE11A, DCDC2, PITPNA, FAM163B, SLC5A12, ORAI2, ARL8A, AJM1, KCNV1,
RASGRP1, PDCD4, LURAP1, GRIN2A, KCNIP4, CYGB, VWA3B, OCIAD2, CTIF, ARHGAP26, S1PR1, GPR139, RHBDL2, MCF2L, CCPG1, AKAIN1, PRR18, HLF, LRRTM3, CLTB, NR4A2, GJC2, CCDC85A, RSPH4A, ZBTB4,
GRIN2B, AAK1, C4orf50, CDH13, SLC26A4, SV2B, GPR37L1, CPLX2, PLPP3, GRP, SMIM13, MACROD2, GABRA5, CAMSAP2, DZIP1, TRANK1, CSMD1, SH2D7, FBXO7, CUX2, NUDT18, SHANK2, GABBR1, ENTREP2, DNM1,
RUFY3, FGF14, SLC35F1, CEND1, PCDHB14, NT5DC3, TMEM132B, SH2D1A, DKK3, NDUFAF3, VAMP1, KNDC1, STXBP1, IL16, SORBS1, AMIGO1, CASTOR2, PRKCB, RIMBP2, ANK2, BCL11B, FAM43B, FAAH, SPHKAP, FSTL5,
PRNP, ZNF831, TLE5, CKMT1B, ARFGEF3, SHISA4, APBB1IP, TMEM271, EGR1, TRIM9, IL12RB2, SCN3B, PCDHB15, FBXW7, PDE10A, CALM2, ANO4, NFIB, CHDH, AKAP5, ZEB2, WIPF3, GRM5, ZBTB38, ATP6AP2,
MTMR1, FBXO44, NXPH1, CX3CL1, GALNT15, KIFAP3, HRK, ATP6V1D, CCDC92, GRM2, TTLL8, STX18, SCN9A, DGKB, CLSTN3, CAMK2B, KCNQ3, NCOA7, NEU4, LINGO1, TMEM229A, GALNT17, CPEB2, CELF2, DCN,
DISP2, APBA2, BCL11A, TANC1, NALF1, RASA3, ELAVL3, MOG, DMXL2, PPFIA2, MEF2C, CAMK1D, KCNC3, EPM2A, PLXNA4, ADGRL1, PPP2R2B, GPR176, PAQR8, TSPAN13, TBATA, PPFIA3, NXPH3, ADCY1, ERICH3,
UNC80, RHOF, FBXO9, ZDHHC23, ST8SIA5, C17orf75, MGLL, PPP3R1, ALDOC, KIF5C, DTX1, HRH1, SLC38A3, ANKRD12, DLGAP2, MON1B, SLCO1C1, JAKMIP2, CD46, PAK3, ZC3H6, KCNS2, LRRC17, NAV3, SLC48A1,
LRRN2, KRT77, PITPNM3, AP3M2, LGI3, ANKRD34B, OLFM1, RPRML, KIRREL2, WASL, ARF3, NPAS3, NRG3, KCNU1, SLC25A12, ASRGL1, HTR7, VSIR, SPATA4, MAGI2, BDNF, ANK3, CPLX1, JAKMIP3, TTYH1,
GPR61, ATXN1, CNNM1, RBFOX3, CLDN10, GDAP1L1, CABYR, PTPRE, SGCZ, MFN2, SCG3, LMBR1, AHI1, ZFHX2, CHL1, CAMTA1, TAFA1, FCGR1A, BDH1, SLC2A6, PRRT1, TAC1, ATP6V1A, GNAI1, DLG4,
FRRS1L, L3MBTL1, FCRL2, ARHGAP32, FRMPD4, LRRC7, CPNE4, CRACDL, COQ8A, SPTBN2, SYNGR3, GNAZ, NYAP2, CCDC149, AKAP6, UNC13C, CAMKK1, C1QL3, ANKS1B, ATP2B4, PRXL2B, HOMER2, CADM3, RIC3, HCN1,
NDST4, KCTD16, BHLHE22, GRID2, TAFAZZIN, SEMA3E, SCOC, S100B, BAALC, PTPRD, KCNIP1, SLC27A4, RNF112, FAM168A, CALM1, FAIM2, ELAPOR2, ATP8A1, CMIP, MAP2, RTN4RL1, PRKCE, SNTG1, VSNL1, SLC4A10,
MMP17, GPR101, AP1S2, NEFL, NIPAL3, SHTN1, ADGRA1, OLFM3, ASPNAT, FAM216B, CACNA1E, TCEAL5, PACRG, NTNG1, BCAN, DIRAS2, CTTNBP2, GRM7, SCN8A, SYT7, NELL2, SNX16, ELP6, NAPB, CADM2,
NPSR1, RAB26, PPP3CA, NOL4, KCNIP3, URGCP, CSPG4, OSCP1, MAP7, KIF1A, IQSEC3, ITPKA, BMERB1, IDS, DOCK4, MYO16, NALCN, DEPTOR, ABLIM2, CFAP54, GNAO1, ABHD8, GCC2, AMER3, MAP1A,
DBNDD2, OGFRL1, DYNLT3, DNAH9, TPPP, RPS6KA5, HTR2C, INKA2, CTNND2, HIVEP3, KCNK2, TRIM2, NEXMIF, SEPTIN8, CRLF1, GFRA4, MTMR6, PRKCA, PCSK1N, FBXO31, ZKSCAN2, EPHA10, TTC3, LORICRIN, KCNC1,
ABCA5, LTK, EPDR1, SFI1, HSPA1A, SRCIN1, ASPHD1, GRID1, SOBP, CFAP90, NICN1, PTPN5, KLF9, GPM6B, TCAF1, FGF13, FUZ, SEZ6L, SLC17A7, CNKSR2, DDX25, SLC1A1, CPE, UNC13B, BRINP3,
ENPP2, TMEM150C, ANKRD63, PCDH9, RAB6A, RESP18, SLITRK4, PITPNM1, FLRT1, PCDH20, MYADML2, SEPTIN4, HSPA4L, CCDC148, MBNL2, SLC7A14, CACNA1C, NRXN1, RASGRF1, WSB2, CELSR2, UGT8, HYCC2, ADORA1, APP,
SSTR3, LRRN3, DNAJC27, PCNX2, CHD3, KCNB2, ERC2, PLCB1, YPEL5, SLC1A2, FBXO25, MICAL2, NDFIP1, SMPDL3A, GABRG1, GFAP, SCN2A, MICU3, CPEB3, TMEM44, SPAG6, PURB, SORL1, FAM217B, KRT222,
BASP1, CDK14, SMPD3, EPHA5, NTM, CHST2, CDH8, PCLO, ARHGEF9, ABCB9, WBP2, ARAP2, NLGN1, CDH12, ZBTB20, RAB6B, MAG, TSPAN7, SLC1A4, LY6E, BTBD10, AHCYL2, CCDC87, P2RY12, PNMA8B,
EVI5L, HTR1A, CACNA2D1, PLXDC1, ENOX1, DGKE, TRERF1, PPP1R1A, GABRA4, FCHSD1, SPOCK2, PLEKHB2, IL1RAPL1, KCNG4, LANCL1, GPM6A, CNTN1, KCND2, LDHB, CHRM2, MXD4, PPP1R9A, WASF1, NBEA, ACVR1C,
ASPHD2, SNAP25, MAST3, NRIP3, LOC728743, CAMK2N2, GALNT14, LONRF3, HTR6, RBFOX1, STMN2, ZBTB7A, GOLM2, KIF17, KLHL33, DST, MOBP, GRIA3, SCAMP1, STAU2, CACNA1B, SEMA5A, MMD, CELF4, KCNA4,
NAP1L3, SYBU, ZNF791, PLPPR4, GUCY1B1, KCNN1, HAGH, PGR, CAMK2A, MAL2, IL18, CACNA2D3, ZC2HC1A, KCNMB4, GRIA1, SVIP, CMTM5, C8orf34, SH2D5, RIPOR2, DLGAP3, ZNF536, MTF1, SIDT1, PRDM8,
SLC4A3, CDKL2, CBLN2, TTC39B

Decreased expression (1342):
ACTA2, ACTC1, ACTG1, ACTN1, ACVR2B, ADAM17, ADARB2, ADPRH, ADSL, AEN, AFAP1L1, AFDN, AGO2, AGPS, AHCY, AHNAK, AHSA1, AIF1L, AK2, AK9, AKAP8, AKR1B1, ALDH16A1, ALG3, ALKBH1,
ALX1, ALYREF, AMBP, AMER1, AMMECR1, AMOTL1, ANAPC15, ANGPTL2, ANKRD1, ANP32B, ANP32E, ANXA2, APELA, APEX2, APLNR, APOOL, ARHGAP10, ARHGAP11A, ARHGAP28, ARHGAP29, ARHGEF16, ARID1A, ARID3A, ARID3B, ARIH2,
ASB4, ASCC2, ASDURF, ASF1B, ASH2L, ASPM, ATAD2, ATAD5, ATF1, ATF7IP2, ATIC, ATR, ATRIP, AURKA, BARX1, BAZ1A, BBX, BECN1, BIRC5, BLMH, BMP4, BMS1, BORA, BRCA2, BRD7,
BRD8, BRIP1, BRIX1, BTBD7, BUB1, BUB1B, BUB3, BUD13, BYSL, BZW1, BZW2, C11orf98, C18orf54, C1QL4, C2orf76, C6orf120, C8orf33, CAD, CALD1, CAPRIN1, CASP3, CASP8AP2, CBX1, CBX2, CBX3,
CCAR1, CCDC34, CCDC50, CCDC77, CCDC80, CCDC86, CCN4, CCNA2, CCNB1, CCNB2, CCND1, CCND2, CCND3, CCNE1, CCNE2, CCNF, CCNJL, CCT2, CCT3, CCT4, CCT5, CCT6A, CCT8, CD24, CD2AP,
CD320, CDC14B, CDC16, CDC20, CDC25A, CDC25C, CDC34, CDC37, CDC5L, CDC6, CDCA2, CDCA3, CDCA5, CDCA8, CDK1, CDK2AP1, CDK4, CDK6, CDKN1C, CDKN3, CDON, CDT1, CDV3, CDX2, CDX4,
CEMIP2, CENPA, CENPE, CENPF, CENPH, CENPK, CENPL, CENPM, CENPN, CENPP, CENPQ, CENPS, CENPU, CENPW, CEP135, CEP43, CEP57L1, CFDP1, CGNL1, CHD1, CHD4, CHD7, CHEK1, CHEK2, CHIC2,
CHSY1, CHTF18, CHTOP, CIP2A, CKAP2L, CKAP4, CLCN5, CLDN3, CLNS1A, CLSPN, CMTM8, CNBP, CNN1, CNN2, CNN3, CNOT1, CNOT11, CNOT6, COIL, COL18A1, COL1A2, COL26A1, COL27A1, COL5A1, COL9A1,
COMMD7, COPB2, COPS3, COX14, COX16, CPSF4, CREB1, CRISPLD2, CRKL, CS, CSE1L, CSRP2, CSRP3, CSTF1, CTDSP2, CTDSPL2, CTNNA1, CTPS1, CTU2, CUL4A, CUL4B, CUL7, CWC22, CWC27, CXCR2,
CYP26A1, DAZAP1, DBF4, DBR1, DCTPP1, DCUN1D5, DDAH2, DDOST, DDX11, DDX18, DDX21, DDX27, DDX31, DDX39A, DDX3X, DDX52, DECR1, DEK, DENR, DEPDC1, DEPDC1B, DERA, DES, DGCR8, DHFR,
DHX15, DIAPH3, DICER1, DIS3, DKC1, DLGAP5, DLK1, DLL3, DNAAF2, DNAH14, DNAJA2, DNAJC11, DNAJC2, DNAJC25, DNAJC9, DNM2, DNMT1, DNMT3B, DNPH1, DNTTIP2, DPH3, DQX1, DSPP, DTL, DUT,
E2F2, E2F5, E2F8, EBNA1BP2, ECT2, EDA2R, EED, EEF1B2, EEF1D, EFCAB11, EFNA4, EFNA5, EHD4, EHMT1, EIF1AD, EIF2S2, EIF3A, EIF3B, EIF3J, EIF3L, EIF4A1, EIF4A3, EIF4B, EIF4EBP1, EIF4EBP2,
EIF4ENIF1, EIF4G1, EIF4G2, EIF5, ELAVL1, ELF2, ELOVL2, EMC6, EMC8, EMCN, EMD, EMG1, EML4, ENO3, ENY2, EPB41, EPB41L5, EPCAM, EPRS1, ERAL1, ERBB2, ERCC6L, ERCC8, ERGIC1, ERGIC2,
ERH, ERI1, ESF1, ESRP1, ETAA1, ETF1, ETS1, ETV2, EVX1, EXO1, EXOSC2, EYA3, EZH2, FADD, FAM111A, FAM162A, FAM76B, FANCC, FBLN1, FBN2, FBXL7, FBXO30, FBXO5, FIGN, FIGNL2,
FIZ1, FKBP10, FKBP9, FNBP4, FOXA2, FOXC1, FOXM1, FOXP4, FREM2, FRRS1, FRY, FSAF1, FSTL1, FTSJ3, FUBP1, FXN, FXR1, FZD2, FZD4, G2E3, GABPB2, GALK1, GAPDH, GART, GAS1,
GATA1, GATAD2A, GBX2, GEMIN5, GEN1, GFI1B, GINS1, GINS2, GINS3, GINS4, GJB5, GJD3, GLI1, GLI3, GLOD4, GLRX5, GMEB1, GMNN, GMPS, GNAT1, GNL3, GON7, GPATCH4, GPC6, GPN3,
GPRC5C, GPX1, GRB10, GREB1, GREB1L, GSPT1, GTF2E2, GTF2F2, GTF2IRD1, GTF3A, GTF3C6, GTPBP4, H1-1, H1-4, H1-5, H2AC20, H2AX, H2AZ1, H2AZ2, H3C1, H3C13, HADHB, HAND1, HAND2, HAPLN1,
HASPIN, HAT1, HAUS4, HAUS6, HBE1, HBP1, HBS1L, HBZ, HDGFL2, HDLBP, HEATR1, HEATR3, HEBP2, HELLS, HEMGN, HES3, HIC2, HIF3A, HIRIP3, HJURP, HK2, HMCN1, HMGA2, HMGB1, HMGB2,
HMGB3, HMGN1, HMGN2, HMGXB4, HMMR, HNRNPA0, HNRNPA1, HNRNPA3, HNRNPAB, HNRNPC, HNRNPD, HNRNPDL, HNRNPK, HNRNPL, HNRNPM, HNRNPU, HOXA1, HOXA10, HOXA2, HOXA3, HOXA5, HOXA6, HOXA7, HOXB1, HOXB3,
HOXB4, HOXB5, HOXB7, HOXB8, HOXB9, HOXC10, HOXC11, HOXC5, HOXC6, HOXC8, HOXD10, HOXD3, HOXD4, HOXD8, HSP90B1, HSPA14, HSPA5, HSPD1, HSPE1, HSPG2, IAH1, ID3, IDH2, IGBP1, IGDCC3,
IGF2, IGF2BP1, IGF2BP2, IGF2BP3, IGFBP4, IGFBP5, IL17RD, ILF2, ILKAP, IMP4, IMPA2, IMPDH2, INCENP, ING5, INTS2, INTS5, INTS7, INVS, IPPK, IQGAP1, IRX2, IRX3, IRX4, IRX5, ISOC1,
ISY1, ITGA6, ITGA9, ITGB1, IVNS1ABP, IWS1, JPT1, JPT2, KANSL2, KAT8, KCNN4, KCTD20, KDELR2, KDM2B, KDM5C, KDR, KEL, KHSRP, KIAA1958, KIF11, KIF14, KIF15, KIF18A, KIF18B, KIF20A,
KIF20B, KIF23, KIF4A, KLF1, KNL1, KNOP1, KNSTRN, KPNB1, KRT18, KRT19, KRT8, LAGE3, LAP3, LARGE2, LARP4, LARP7, LBR, LDHA, LDLR, LDLRAP1, LEF1, LEPROT, LGALS1, LIG1, LIG3,
LIMD1, LIN28A, LIN28B, LMAN1, LMAN2, LMNB1, LMNB2, LMX1A, LNX2, LPAR2, LPAR4, LPAR6, LPCAT1, LPP, LRRC32, LRRC59, LRRN4, LRTM3, LSG1, LSM3, LSM6, LSMEM2, LSR, LTBP1, LTO1,
LYAR, LZTS2, MACROH2A1, MAD2L1, MAD2L1BP, MAGT1, MAK16, MALSU1, MAP3K1, MAP3K7, MAP4K4, MAP7D3, MAPK1IP1L, MAPK6, MAPKAPK2, MAPRE1, MARVELD2, MATN3, MAX, MBNL3, MBTPS1, MCM10, MCM3, MCM5, MCM6,
MCM7, MCM8, MCM9, MCMBP, MCOLN3, MCPH1, MDC1, MDK, ME2, MECOM, MED1, MED11, MED17, MED8, MEIS1, MELK, METAP2, METTL1, METTL13, MEX3A, MGARP, MIDN, MIER1, MIF, MIP,
MIS12, MIS18BP1, MKI67, MMP14, MNAT1, MNS1, MOB1A, MOGAT2, MPHOSPH10, MPV17L, MPZL1, MRE11, MRI1, MRPL12, MRPL15, MRPL47, MSH6, MSMO1, MSN, MSX1, MTAP, MTF2, MTFR1, MTFR1L, MTHFD2,
MTR, MYBBP1A, MYBPC3, MYCBP, MYH6, MYH9, MYL2, MYL3, MYL4, MYL7, MYLK3, MYO1B, MYOCD, MYOM1, N4BP2, NAA25, NAA50, NACA, NANOG, NANS, NAP1L1, NASP, NCAPD2, NCAPG, NCAPG2,
NCBP1, NCBP2, NDC1, NDC80, NDUFAF4, NECTIN2, NEDD1, NEDD4, NELFA, NELFE, NES, NEXN, NHLRC2, NHP2, NID1, NIFK, NINL, NIP7, NKIRAS2, NKX2-5, NKX6-1, NME4, NME6, NMRAL1, NOC2L,
NOL10, NOL11, NOL7, NOLC1, NONO, NOP16, NOP56, NOP58, NOP9, NOTCH3, NPC2, NPM1, NPM3, NR6A1, NRF1, NSL1, NSMCE2, NSMCE4A, NT5DC2, NUAK2, NUCLEOLIN, NUDT1, NUDT21, NUDT4, NUF2,
NUFIP1, NUFIP2, NUP153, NUP155, NUP160, NUP188, NUP85, NUP93, NUP98, NUSAP1, NXN, NYNRIN, OAF, OAZ1, OBI1, ODAD4, ODC1, OGFR, OPN3, OSTN, OTUD4, OXSR1, P3H1, P4HB, PA2G4,
PABIR2, PABPC4, PABPC4L, PAFAH1B3, PALB2, PAPOLA, PARD3, PARP1, PARPBP, PAWR, PAX1, PAX3, PBDC1, PBK, PBRM1, PBX2, PBX3, PCDH18, PCLAF, PCOLCE, PCSK9, PCTP, PDAP1, PDCD11, PDE7A,
PDIA3, PDIA4, PDIA6, PDK1, PDS5A, PDZRN3, PEG10, PES1, PEX39, PFKFB1, PGGT1B, PGK1, PHACTR2, PHACTR4, PHF14, PHF23, PHF5A, PHF6, PHLDB2, PHOX2B, PHRF1, PIEZO2, PIF1, PIGM, PIGX,
PIM1, PIMREG, PITPNB, PITX1, PITX2, PKN2, PKN3, PLAA, PLAGL1, PLAGL2, PLEKHG2, PLET1, PLIN2, PLK1, PLK4, PLOD2, PLSCR3, PLXNB2, PMP22, PNN, PNP, PNRC2, POC1B, POFUT3, POLA1,
POLA2, POLDIP2, POLE, POLE3, POLR1A, POLR1F, POLR2A, POLR2C, POLR3G, PPAN, PPAT, PPID, PPIL1, PPIP5K2, PPM1D, PPM1G, PPP1CA, PPP1R14B, PPP2R1B, PPP4R1, PPP4R3A, PRC1, PRDM1, PRDM6, PRDX1,
PRDX2, PRDX4, PRELID2, PREP, PRICKLE3, PRMT1, PRMT2IP, PRPF3, PRPF31, PRPF4, PRPF40A, PRR11, PRRC1, PRRX1, PRRX2, PRTG, PRXL2C, PSIP1, PSMA2, PSMA4, PSMA7, PSMD2, PSMD7, PSME4, PSPC1,
PSRC1, PTBP1, PTCH1, PTGIS, PTH1R, PTMA, PTPN13, PTPN14, PTPRF, PTPRK, PTX3, PUM1, PUM3, PWP1, PWWP3A, PWWP3B, QSER1, RAB11FIP1, RAB8A, RACGAP1, RACK1, RAD18, RAD21, RAD50, RAD54B,
RAD54L, RAE1, RAI14, RANBP1, RAP1B, RAP2C, RASSF7, RBBP4, RBBP8, RBM12, RBM27, RBM5, RBM8A, RBMS1, RBP1, RBPJ, RBPMS2, RCBTB1, RCC2, RCCD1, RCN1, RCOR1, RDX, RECQL4, RESF1,
REST, RFC1, RFC3, RHNO1, RHOA, RHOBTB1, RHOD, RIF1, RIPK4, RNASEH2A, RND3, RNF122, RNPS1, ROR2, RPA2, RPF2, RPL10, RPL10A, RPL11, RPL13, RPL15, RPL18, RPL18A, RPL22, RPL23,
RPL23A, RPL27A, RPL29, RPL30, RPL34, RPL35, RPL36A, RPL36AL, RPL37A, RPL39, RPL4, RPL5, RPL6, RPL7, RPL7A, RPL7L1, RPLP0, RPLP2, RPS11, RPS13, RPS14, RPS15A, RPS16, RPS17, RPS18,
RPS19, RPS23, RPS27A, RPS27L, RPS28, RPS3, RPS4X, RPS6, RPS6KA6, RPS9, RPSA, RRAS2, RRBP1, RRM1, RRM2, RRP1B, RRP8, RSL1D1, RSPO4, RUVBL1, RYK, S100A11, S1PR2, SAAL1, SACK1G,
SALL4, SAMHD1, SAP30, SAPCD2, SAR1A, SARNP, SCRIB, SDAD1, SDC1, SDE2, SEC11A, SEC61G, SELENOH, SENP1, SENP6, SEPHS1, SEPTIN10, SEPTIN11, SEPTIN2, SERF2, SET, SF3A1, SF3A3, SFPQ, SFRP1,
SFRP2, SGO1, SH3BGR, SH3PXD2B, SHC1, SHCBP1, SHMT1, SHMT2, SHOX2, SHQ1, SIN3A, SINHCAF, SIRAL1, SIVA1, SIX1, SIX5, SKA1, SKAP2, SKP2, SLBP, SLC12A7, SLC16A3, SLC1A5, SLC25A13, SLC25A35,
SLC25A37, SLC25A39, SLC27A3, SLC2A1, SLC2A3, SLC38A4, SLC43A1, SLC43A3, SLC4A1, SLC4A5, SLF2, SLX4IP, SMAD5, SMARCA5, SMARCC1, SMARCE1, SMC2, SMC3, SMC4, SMC6, SMCHD1, SMIM1, SMO, SMYD1, SNRNP200,
SNRPA1, SNRPB, SNRPB2, SNRPC, SNRPD1, SNRPE, SNRPG, SNX18, SOAT1, SOCS6, SOX11, SOX4, SP1, SPART, SPATS2, SPC24, SPDL1, SPSB4, SRBD1, SRSF10, SRSF3, SRSF7, SS18, SSB, SSR1,
SSR2, SSRP1, ST13, STAB1, STEAP1, STK24, STMP1, STOML2, SUCLG2, SUCO, SULF1, SUPV3L1, SUV39H1, SUZ12, SYCE2, SYNCRIP, SYNE2, TAB2, TACC3, TAF12, TAF1D, TAF2, TAL1, TAPBPL, TARDBP,
TARS1, TAX1BP3, TBC1D31, TBC1D7, TBX2, TBX20, TBX3, TBXT, TCEA1, TCEA3, TCEAL9, TCERG1, TCF12, TCF3, TCF7L1, TCIM, TCOF1, TCP1, TDP2, TEAD1, TECRL, TEDC1, TFG, TGFB1I1, TGIF1,
TGM4, TGS1, THSD1, TINAGL1, TINF2, TIPIN, TLE3, TLK2, TMA16, TMA7, TMED1, TMEM123, TMEM177, TMEM183A, TMEM26, TMOD1, TMOD3, TMSB10, TNFAIP8, TNKS2, TNNT2, TNPO1, TNRC6A, TOE1, TOMT,
TOP1, TOP2A, TOP2B, TOPORS, TOR1AIP2, TPM1, TPR, TPX2, TRA2B, TRAF2, TRAF4, TRAM2, TRIM10, TRIM27, TRIM28, TRIM55, TRIM71, TRIP12, TRIP13, TRIP6, TRMT10A, TRMT6, TROAP, TRPT1, TRUB2,
TSR1, TTC23, TTC28, TTF2, TTK, TTLL12, TTLL4, TTN, TUBB, TUBE1, TUT4, TXLNA, TXNRD1, TYMS, U2AF1, U2SURP, UBA6, UBAP2, UBAP2L, UBE2C, UBE2I, UBE2J1, UBE2J2, UBE2L3, UBE4B,
UBFD1, UBXN1, UBXN7, UCK2, ULBP1, ULK4, UMPS, UNC119B, UNG, UPK1A, UPK3B, UROD, USP1, USP16, UTP11, UTP15, UTP20, UTP3, UTP6, UTRN, VANGL1, VANGL2, VASH2, VCAN, VCF1,
VCP, VENTX, VNN1, VPS35L, VPS36, VPS4B, VRK1, VRK2, WDR1, WDR12, WDR3, WDR33, WDR36, WDR4, WDR43, WDR45B, WDR46, WDR55, WDR77, WDR89, WDR90, WFDC2, WIZ, WLS, WNT5A,
WNT5B, WNT6, WWP2, XAF1, XPO1, XRCC5, XRN2, XTBD1, YAE1, YAP1, YBX1, YBX3, YEATS4, YIPF2, YTHDF1, YTHDF2, YY1, ZBTB35, ZC3H18, ZC3H7B, ZC3HAV1L, ZCCHC10, ZCCHC3, ZCCHC8, ZFAND3,
ZFP36L1, ZFP41, ZGRF1, ZMYM1, ZNF184, ZNF207, ZNF217, ZNF24, ZNF410, ZNF462, ZNF496, ZNF516, ZNF618, ZNF782, ZNHIT6, ZWILCH, ZZZ3

Study: GSE119498
Link: https://rummageo.com/term-search?q=GSE119498
